Organism: Mus musculus
Source: Enrichr library RNAseq Automatic GEO Signatures Mouse
Set type: genes differentially expressed between conditions of a GEO RNA-seq study

Up-regulated or higher (250):
2410002F23Rik, Aasdh, Adgrg1, Afap1l1, Alkbh1, Amer1, Amigo1, Amot, Ankrd10, Ankrd23, Ankrd49, Hap1, Arglu1, Armc10, Arsg, Atp11a, Atp2c2, Atp4a, Atp6-ps, AY761184, B3gnt5, BC035947, BC055324, Bcl2, Bcl7a,
Bltp3a, Brca2, Btf3l4, Ca8, Carf, Cbr4, Cbs, Ccdc157, Ccl6, Cd177, Cd24a, Cdk2, Cela1, Celsr1, Celsr2, Cenph, Cep70, Cers4, Ces1d, Ces2a, Chd6, Cracr2a, Creb3l1, Cttnbp2, Cyb5rl,
D930048N14Rik, Dcp1b, Ddb2, Defa28, Defa35, Defa37, Defa41, Defa43, Defa5, Dnajc12, Dok7, Dph7, Dtx4, Elapor1, Engase, Eri2, Ern2, Extl2, Fam20c, Fancm, Fbxo21, Fgfbp3, Fgfr2, Fgfrl1, Foxa2,
Frmd4a, Gcfc2, Ghr, Gkn3, Gm10384, GM20721, GM28285, Gm6969, Gm8113, Gm8226, Grk3, Gtf2ird2, Habp2, Haus5, Hdac6, Hebp2, Hmgcs2, Hook1, Hsd11b2, Ide, Ift74, Igdcc4, Insrr, Ints6l, Jaml,
Kcnma1, Kif12, Kri1, Lancl1, Large2, Lbh, Lgals12, Lgr5, Limk2, Lpar6, Lrig1, Luc7l3, Lyrm9, Lyz1, Mansc1, Marveld1, Mcmdc2, Mdm4-ps, Meaf6, Mga, Mmp14, Morc2a, Mpp3, Mpzl1, Mms19,
Msi1, Muc3a, Myo1b, Naaladl2, Nemp2, Nkd1, Nmral1, Nop56, Noxa1, Nrbp2, Pacc1, Patz1, Pcgf2, Pdgfa, Pign, Pla2g5, Plp1, Plxna3, Poli, Polr3e, Polr3h, Pou2af3, Ppp1r26, Ppp1r9a, Prom1,
Prss41, Prune2, Pwwp3a, Qpct, Qsox2, Rab3c, Rab3d, Rad9b, Rbak, Rcan3, Rep15, Rnf130, Rorc, RP23-281F13.1, Rpl3-ps1, Samd1, Sdc4, Sema4c, Sertad4, Setdb1, Sgsh, Sidt1, Slc14a1, Slc27a1, Slc29a2,
Slc39a8, Slc41a1, Slc6a7, Smad5, Smarca2, Smoc2, Snapc4, Sorcs2, Sox4, Srek1, Srsf10, St3gal3, Stra6l, Strada, Syne4, Tada2a, Tasor, Tcea2, Tcf4, Telo2, Tent5c, Tfap4, Tia1, Tma16, Tmed8,
Tmem106c, Tmem132a, Tmem182, Tnip2, Tnrc6a, Tpbg, Trim44, Trmt2a, Trp53bp1, Trub1, Ttll4, Tubgcp3, Uox, Upf3b, Uvssa, Uxs1, Vangl2, Vldlr, Vmac, Wdhd1, Wdr73, Wdr75, Wdr90, Wipi1, Wnk2,
Wnk4, Yeats2, Zan, Zbtb14, Zbtb18, Zc3h8, Zfas1, Zfp12, Zfp202, Zfp263, Zfp280c, Zfp316, Zfp318, Zfp346, Zfp422, Zfp451, Zfp605, Zfp61, Zfp629, Zfp932, Zfp960, Zgrf1, Zkscan17, Zkscan8, Zmym4

Down-regulated or lower (250):
Cyp2c29, Mpp1, Aldh1l1, Sult2b1, Erich4, Aqp7, Nherf1, Got1, Scin, Crlf3, Phlpp2, H2-T5, Cyp2b10, Klf4, Ethe1, Dedd2, Slc16a10, Tbx3, Osgin1, Arl4a, Rigi, Vps37a, Anpep, Larp1b, Nr3c2,
Maob, Pepd, Chmp4c, Mroh7, Myo5b, Snap29, Epg5, H2-T23, Sertad1, Mvk, Dlg3, Acy3, Smad6, Slc7a9, Ahcyl2, Maf, Decr2, S2bpcox16, Msmo1, Gcat, Oas1e, Pgpep1, Prr15, Slc16a3, Oasl2,
Klf6, Tmem238l, Cyp4b1, Sox13, Fosl2, Sc5d, Dnpep, Pgrmc1, Nsdhl, Spns2, Themis3, Wbp2, Egln3, Pdk2, Plcd1, Tcn2, Tmem98, Slc2a7, Rhob, Pof1b, Ap2a2, Nt5e, Tfrc, Tnfaip3, Gstm6,
Slc31a1, Vnn1, Ogdh, Cyp2d22, Smlr1, Mtmr4, Scd1, Mfn2, Tgfbi, Dynlt1b, Dpep1, Micu1, Trim12c, Snx25, Cubn, Hagh, Sfxn1, Slc5a11, Ca13, Abcg2, Grina, Nars1, Slc26a2, Cpeb4, Rhod,
Upp1, Adh4, Zfp36, Tmigd1, Ehd1, Plk3, Srxn1, Mme, H2-T27, Exoc3l4, H2-Q10, Mxi1, Gramd2a, Pmp22, Fdps, Itpk1, Slc28a1, Slc15a1, Slc27a4, Pfkp, Rab11fip1, Pls1, Abhd12, Cd82, Gfpt1,
Bnip3, Slc46a3, Oplah, Chn2, Synpo, Kcnj13, Samd8, Mlx, Id3, Treh, Arhgap18, Oas3, Slc13a2, Xpr1, Bambi-ps1, Clic5, Lmbrd2, Entpd5, Slc52a3, Usp12, Atg9a, Lratd1, Cs, Myo1d, Gstm4,
Smad4, Slc3a1, Xpnpep2, Acer1, Als2, Slc51a, Ugt2b34, Ldha, Lpin2, Mylk, Tubal3, Iqgap2, Bak1, Gm6034, Pitpna, Gstm3, Csnk2b, Kdg4, Znfx1, Mxd1, Glod5, Aldh3b1, Cracd, Pstpip2, Slc43a2,
Pmaip1, Clca4a, Rhou, Slfn5, Cmpk2, Rhoc, Pdcl3, Epb41l3, Dab1, Parp14, Trp53inp2, Gk, Tmcc3, Cyp4f14, Ceacam18, Dpp4, Gnb1, 4833439L19Rik, Snx9, H2-Q2, Tm7sf2, Tollip, Ehhadh, Acbd4, Aspa,
Tldc2, Aldh4a1, A1cf, Ccng2, Lap3, Crip1, Alas1, Parp12, Lpin3, Cnksr3, Atg2a, Enpp3, Cdc42ep2, Slc28a2, 2010010A06Rik, Gng12, Asah2, Itih5, Tstd3, Mocs2, Pgam1, Ank3, Gstm1, Ano6, Arsa,
Cndp2, Tnip1, Cyb5b, Xpnpep1, Capzb, Tesk2, Slc5a4a, Ly6m, Acsf2, Rfk, Npc1l1, Npl, Fahd1, Plekhg6, Lysmd3, Dock8, B4galt5, Ugdh, Adh6a, Ada, Apol7a, Nkiras2, Fam234a, Abcb10, Qng1

Gene list: Degree Dictates Susceptibility Braf-Driven GSE106330 1
Study: GSE106330
